MCF7 MEPREDNISONE 1ΜM 24H
Homo sapiens, Enrichr library Sciplex Drug Perturbation Signatures 2025

Set type: genes differentially expressed after treatment with a drug or compound
Resource: https://jaspar.elixir.no/

Up-regulated or higher (499):
ABHD2, ABHD3, ABI2, ABLIM2, ACIN1, ACOT7, ACSL3, ADAMTS17, ADAR, ADCY8, ADCY9, ADNP, ADRM1, AFF4, AFTPH, AGAP1, AHCYL2, AK3, AKAP9, AKT2, ANKRD12, ANKRD26, AP1G1, ARF3, ARHGAP12,
ARHGDIA, ARLN, ARPC2, ARPP19, ASAP2, ASB13, ASH1L, ATG7, ATG9A, ATP1B1, ATP2A2, ATP5MK, ATP9A, AURKAIP1, AUTS2, AVEN, B2M, BAZ1B, BAZ2A, BAZ2B, BCAS1, BCAS2, BCR, BICD1, BMP7,
BRCA1, BRD2, BRF1, BST2, BTAF1, BTBD7, BTRC, CA12, CA4, CALCR, CALM1, CAMK1D, CAND1, CAPN7, CAPNS1, CCAR1, CCNI, CCNY, CCNYL1, CCT7, CELSR2, CEPT1, CFAP97D1, CHD8, CHURC1,
CNKSR3, CNOT10, COBLL1, COPG1, COPS3, COX7A2, CREBBP, CSDE1, CST3, CTBP2, CTNND2, CUX1, CXXC5, CYBC1, DAD1, DAND5, DCAF11, DCAF5, DCDC2, DDI2, DDX46, DDX50, DDX56, DEK, DENND5A,
DHX36, DNAJC15, DNAJC2, DNAJC5, DNASE2, DOCK8, DPP3, DSTN, DSTYK, DTNA, EDF1, EEF2, EFCAB14, EIF2AK2, EIF2AK3, EIF5, EIF5AL1, ELOF1, ENO1, EPRS1, EPS15, EPS15L1, ERBB4, ESYT2, EVL,
EXOC2, EXOSC10, EZH2, FAM168A, FANCA, FBXW11, FGF12, FKBP2, FKBP4, FMN1, FNBP4, FOCAD, FOXN3, FRAS1, FTH1, FUS, FXYD3, GAB2, GAPDH, GATA3, GIGYF2, GLRA3, GNA12, GNAS, GNB2,
GNGT1, GOLGA2, GPR107, GPRC5A, GRB2, GSR, GTF3C4, H1-0, H2AZ2, HDAC8, HDLBP, HECTD4, HERC4, HERC6, HIPK2, HLA-B, HMGB1, HMGN1, HNRNPR, HNRNPU, HNRNPUL1, HP1BP3, HPS3, HSP90AB1, HSPB1,
IFI27, IFI6, IFITM3, IFT43, IGFBP5, INO80D, INTS10, INTS13, IRF3, IRS1, ISG15, ISG20L2, ITPKC, IVD, JAK1, JARID2, KAZN, KDELR1, KDM2A, KDM6A, KIAA1217, KIF16B, KIF1B, KIF2A, KIFBP,
KLHL22, KPNA6, KRT18, KRT19, KRT8, KRT80, LAMTOR1, LAPTM4A, LARP1, LARS1, LGALS3, LGALS3BP, LIMD1, LMBR1, LONRF2, LPP, LRP11, LRP1B, LRPAP1, LRRC58, LRRFIP1, LSM14A, LY6E, MAP4, MAPRE1,
MARCHF7, MARK2, MAST4, MAZ, MBD4, MCM4, MDM4, MGMT, MLXIP, MPG, MRPL13, MRPS18B, MRPS23, MTDH, MTG2, MTSS1, MUC16, MYCBP2, MYL6, MYO1E, MYT1, NCAPG2, NCKAP5, NDUFB11, NDUFV1,
NEBL, NFE2L1, NFE2L2, NINL, NIPBL, NOLC1, NRG3, NSD2, NSD3, NT5C2, NT5C3A, NUBP2, NUDT3, OAS3, OAZ1, ORAI2, OTUB1, P4HB, PACS1, PALB2, PARK7, PARP14, PBRM1, PCSK6, PDE8A,
PDPR, PDS5B, PFKL, PFN1, PHACTR2, PIK3CB, PIK3R1, PLEC, PLEKHA7, PLXNB2, PMP22, PODXL2, POGZ, POLR3A, POTEF, PPP1CB, PPP2CB, PPP3CA, PPP6R2, PRKAR1A, PRKDC, PRKRIP1, PROC, PRPF3, PSMD14,
PSMG2, PTEN, PTGES2, PTMA, PTPN14, QKI, R3HDM1, RAB31, RAB35, RABL6, RAI1, RANBP2, RAP1B, RBFOX2, RBM3, RBMX, RDX, RHOBTB3, RIGI, RNASE3, RNASEH1, RNASEH2C, ROCK2, RPL10A, RPL12,
RPL15, RPL18, RPL18A, RPL19, RPL23A, RPL27, RPL28, RPL30, RPL32, RPL35, RPL37A, RPL38, RPL7A, RPL7L1, RPLP0, RPLP1, RPS11, RPS14, RPS15, RPS2, RPS29, RPS9, RSBN1L, RSL1D1, RSU1,
RTF2, RUFY1, RUFY2, RUVBL2, S100A11, SACK1B, SAMD4B, SART1, SASH1, SBNO1, SCAP, SCARB1, SCFD1, SEC11A, SEC16A, SEC23IP, SEC31A, SEC61A1, SEMA3C, SEPTIN7, SET, SETD2, SETDB2, SF3B3, SGCG,
SH3YL1, SHISA9, SHQ1, SIK3, SIPA1L3, SLC25A1, SLC38A1, SLC38A2, SLCO3A1, SMARCA4, SMARCC2, SMG1, SMIM14, SMIM7, SMURF1, SNAP29, SNRPB, SNRPD2, SNX4, SNX6, SPIDR, SPOP, SRRM2, SRSF4, SSH1,
STAT1, STAU1, STC1, STK38, STK4, SYAP1, SYDE2, SYNJ2BP, SYTL2, TAF7, TANGO6, TAOK3, TBC1D5, TBC1D9B, THRB, TIAM1, TIPIN, TLN2, TMCC1, TMEM150C, TMOD3, TMSB10, TMSB4X, TNPO3, TOB1,
TOP6BL, TP53, TPD52, TPI1, TPK1, TPST1, TRAP1, TRAPPC9, TRIM25, TRIM56, TRIP11, TRIP12, TRUB2, TTLL12, TUBA1B, TUBB, TXLNA, TXNIP, TXNRD1, U2SURP, UBB, UBE2E2, UBE2G2, UBE2I, UBE2K,
UBE2L3, UBE2R2, UBE3A, UBN1, UBR4, UGGT1, URB1, USP1, USP24, USP37, USP47, USP48, VAC14, VAV3, VCP, VPS72, VSIG10, WAC, WAPL, WARS1, WHAMM, WNK1, WWOX, XIAP, YARS1,
YIPF6, ZC3H13, ZC3H7B, ZC3HAV1, ZCCHC10, ZCCHC14, ZCRB1, ZFHX3, ZHX3, ZKSCAN1, ZMYND8, ZNF106, ZNF124, ZNF217, ZNF33A, ZNF367, ZNF43, ZNF638, ZNF675, ZNF75D, ZNF782, ZNRF1, ZXDC, ZZEF1

Down-regulated or lower (498):
ABAT, ABCA12, ABCA3, ABR, ABTB2, ACER3, ACTG1, ACTN1, ACTR2, ADAM9, ADAMTS19, ADGRV1, AFF1, AGO2, AGO3, AK1, AKAP8L, AKT1, ALCAM, ALMS1, AMBRA1, AMIGO2, ANK3, ANKRD11, ANKRD28,
ANKUB1, AP3B1, APLP2, APOD, APPBP2, AREG, ARF4, ARHGAP10, ARHGAP11B, ARHGEF12, ARHGEF28, ARID4A, ARL15, ARL6IP5, ARL8B, ARMH3, ARSG, ASAP1, ASPM, ASPSCR1, ATAD2, ATF7IP2, ATIC, ATP1B3, ATP8B1,
ATXN2, ATXN7L1, AURKA, AXIN1, BAG1, BASP1, BCAP29, BCAS3, BCL2, BCL2L11, BIRC6, BMPR1A, BMPR2, BPTF, BRIP1, CADPS2, CALR, CALU, CAMK2D, CAMK2G, CAMKMT, CAPN8, CARM1, CBFA2T2, CCNL1,
CD59, CDC27, CDK17, CDK8, CENPE, CENPF, CENPP, CEP128, CEP350, CERT1, CGN, CKAP2, CLTC, CMIP, CNNM4, CNOT4, COG5, COPB1, COPB2, COX6C, CPT1A, CRLF3, CRYBG1, CTSD, CUEDC1,
CYB561, CYP1B1, CYP20A1, CYRIB, D2HGDH, DAAM1, DCAF7, DDX10, DENND4C, DHCR24, DHDDS, DIPK2A, DLC1, DMXL1, DNA2, DNAAF3, DNAJB14, DNAJC1, DNAJC11, DNMBP, DPH6, DPP8, DSCAM, DSPP, DST,
EEIG2, EFNA5, EIF4B, EIF4G1, EIF4G2, EIF4G3, ELAPOR1, ELF2, EMCN, EMP2, EPHA4, ESR1, ESRP1, EXOC4, EXT1, EYA3, FAF1, FAM120B, FAM13B, FAM185A, FAM193B, FANCM, FBP1, FBXO11, FERMT2,
FHIT, FLNA, FRMD5, FRYL, FTO, FUT8, FYCO1, G2E3, GALNT10, GALNT3, GALNT6, GCC2, GET1, GFRA1, GID8, GLG1, GLRX3, GNA13, GNA14, GOLGA4, GOLGB1, GOLPH3L, GPATCH2L, GPATCH8, GPBP1,
GPHN, GPSM2, GREB1, GRHL2, GSK3B, HACD3, HDGFL3, HEATR5A, HEATR5B, HECW2, HERC2, HEXB, HIF1A, HM13, HNRNPA2B1, HNRNPLL, HS6ST3, HSP90AA1, HSP90B1, IGF1R, IGFBP4, IMMP2L, INPP4B, INTS2, IP6K2,
IRF2BPL, ITGB1, ITGB5, ITPK1, JMJD1C, JUP, KCMF1, KCNJ3, KCTD3, KDM3A, KDM4C, KDM5B, KIAA1958, KIF4A, KIF5B, KLHL20, KMT2C, KPNA1, KPNA2, KYNU, LARGE1, LGMN, LLGL2, LNPEP, LRBA,
LRIG1, LRMDA, LTBP1, LUC7L3, LURAP1L, LYPD6, MACC1, MACROD2, MAGED1, MAGI3, MALRD1, MAML3, MAN1A2, MAP2K1, MAP2K4, MAP3K1, MAP3K2, MAP3K20, MAP3K9, MAPK8IP3, MATN2, MBD5, MBOAT7, MBTPS1, MCU,
MDM2, MECOM, MED13L, METTL16, MGRN1, MICU2, MKLN1, MON2, MRTFA, MTCL2, MYH9, MYO16, MYO5C, MYO6, N4BP2L2, NALF1, NAP1L1, NAV1, NCAM2, NCOA1, NCOA2, NCOA3, NECAB1, NEDD4, NEDD9,
NFAT5, NFIB, NKAIN1, NOL11, NPAS3, NPDC1, NPM1, NR6A1, NRDE2, NRIP1, NSMCE2, NTN1, NUMB, NUP107, NUP160, NUP98, OGA, OLA1, OSBPL9, PABPC1, PARD3, PARD6B, PBX1, PBX3, PCBP3,
PCDH7, PCNX2, PDE7A, PDIA6, PDZRN3, PHACTR4, PHLPP2, PIAS1, PIP4K2A, PITPNA, PKM, PKP4, PLEKHA5, PLXNA4, PMEPA1, POLA1, POLH, POLR2A, PPIB, PPP1R13B, PPP1R7, PPP2R2A, PPP2R5E, PRDX5, PREX1,
PRKCA, PRLR, PRMT2, PRPF40A, PRR11, PRRC2B, PSEN1, PSMB1, PSMC3, PTBP2, PTGES3, PTK2, PTPN11, PTPRF, PTPRG, PTPRK, PUM1, PUM2, RAB10, RAB21, RAB3GAP1, RABEP2, RACK1, RAD23B, RAD51B,
RAD9A, RAPH1, RBM25, RBM39, RBM47, RBM8A, RBMS1, RBPMS, RC3H2, RCOR1, RDH11, RERE, RFWD3, RFX7, RGS17, RGS3, RGS6, RHPN2, RIMS2, RMND1, RMND5B, RNFT1, ROCK1, RPAP2, RPL23,
RPL37, RPN1, RPRD2, RPS21, RPS23, RPS6KB1, RSF1, RUNX1, SAP30BP, SCAF11, SCD, SDK1, SENP6, SERINC5, SERPINA3, SETX, SEZ6L2, SGMS1, SH3D19, SIDT1, SIPA1L1, SLAIN2, SLC1A5, SLC24A3, SLC25A25,
SLC25A3, SLC4A7, SLC7A1, SLC7A2, SMARCA2, SMG6, SMIM44, SND1, SNX14, SOD2, SON, SPATS2, SPATS2L, SPINT2, SPNS1, SPTAN1, SPTSSB, SREBF2, SRGAP1, SRGAP2B, SS18L1, ST8SIA6, STAG2, STK24, STRN3,
SULF2, SUMF1, SUPT3H, SUZ12, SYNE2, SYT1, TAB2, TAF1B, TANC2, TBL1XR1, TCF7L2, TENM3, TET2, TEX10, TEX14, TFF1, TFF3, TFG, THBS1, THSD4, TIMELESS, TLE1, TM9SF3, TMED10, TMEM132A,
TMEM41A, TMEM65, TMPO, TMPRSS4, TMTC2, TNFRSF21, TNPO1, TNRC18, TNRC6C, TOM1L2, TOP1, TOP2A, TPD52L1, TPM1, TPM4, TPR, TPX2, TRA2A, TRIM24, TRIM37, TRPS1, TTC39B, TTC6, TUSC3, UBE2E1,
UBE2G1, UBE2J2, UBE2O, USP25, USP32, USP34, VEZT, VMP1, VPS25, VTA1, WASF2, WASHC5, WEE1, WWP1, XPR1, XYLT1, ZBTB44, ZMPSTE24, ZNF251, ZNF429, ZNF516, ZNF804B, ZSWIM6
